# FGFR2 knockdown 96h A549

Organism: Homo sapiens
Source: Enrichr library L1000 Kinase and GPCR Perturbations
Set type: genes differentially expressed after knockdown, knockout, mutation or overexpression of the named gene
Resource: https://clue.io/

Up-regulated or higher (300):
RBPJL, NELFE, ZNF562, PKNOX2, LINC01565, UFD1, ICAM5, GPLD1, TBX1, ARSD, NHERF4, STAM2, GOLGA1, GHSR, BRAP, SIGLEC8, C1QBP, RPS15, KCNV1, PROZ, PRAMEF11, NPR2, BAIAP2, OSGIN2, SMIM2,
DHDDS, OCLM, TTC23, LANCL2, CCT2, KIF17, RDH8, RRH, POU5F1P3, FGF17, TAF6L, CEACAM4, H3-4, PSMA1, CFAP410, MAU2, RAVER2, ZIC4, PAFAH1B2, ZNF549, TRIM21, THNSL1, MAPK8IP1, TSPYL2, PPP1R10,
LOC51145, GTF2F1, VAV2, CYLC1, TRIP11, C3orf36, RPL37, MED31, LOC730227, PLAAT2, LOC257152, IMPG1, SP3P, VPS53, TRBC2, WNT8B, KIAA0408, TNIP3, NEURL1, MTHFR, ZNF280A, TLX2, ZNF384, RPL6, POM121L2,
TEX13B, APOE, H2AC4, AP4E1, GLP1R, BLZF1, HLA-DRB6, CDKL1, UBE3A, ZKSCAN5, NOP14-AS1, FETUB, SS18L1, CTC1, ERC1, LOC100507164, CACNA1F, GDPD3, H2BC13, URB1, LRRN2, GAPDH, MBL1P, NEU2, CYP2A7P1,
GNG13, HESX1, CUL7, TULP1, RCVRN, TACR1, DNAJC28, SSX5, FEZF2, FAM120C, HSF2BP, NAT8B, SULT1A2, PAX8, H3C1, SIK2, TOX4, KDM2A, SHC3, DDX27, IRS4, PLXNB1, BRSK2, IBA57, INPP5K,
KCNC2, GJA9, PVT1, THPO, CTNND2, ARHGAP32, PCDHGB5, CD83, SCN2B, RGSL1, LOC100294145, PPARD, ACE, PARP11, LOC100130354, TPT1, CARD14, EPHA5, PRKAA2, KLHL35, SLC4A5, RPAIN, SLC67A1-AS, PDZD7, LCOR,
TBC1D17, IFNA10, ZNF174, LOC400084, TTC22, PTCH2, ZNF460, H2BC3, PDE6B, DRD3, MTF1, BCO1, KCNK13, ARHGEF4, PEX16, CT55, PPFIA1, PNLIPRP1, PRUNE1, HS3ST3B1, TRPC5, VENTXP1, PRDM10, ADAM18, LINC03124,
BTN2A3P, FOXL1, RAB40A, SYN3, RASGRF1, OTOF, WRNIP1, OLIG2, RAD52, VPS11, ZFR2, TRIM33, AKAP5, FOXH1, ACOT11, SGCD, SPSB3, CLDN14, MCM3AP, ESR2, NPY6RP, H2AC15, THRB, SUGP1, KCNK7,
TIAM2, GRM5, BABAM1, GIGYF2, TBR1, FLJ20712, GPR137, ATP1B4, GPR50, FBXW10B, IQSEC3, TECTA, CDH9, PHKG2, GLE1, THOC5, RPS24, BTN1A1, RPS27, EPS15L1, FGF8, LOC100131510, DLGAP1, RAI1, IFNA6,
RPS6, FLJ13224, GPR88, ZNF34, RYBP, DGCR5, YWHAH-AS1, MAPK4, SLC8A2, EWSR1, LPAL2, RAB15, ERC2-IT1, TP53AIP1, VPS33A, OPRPN, CPLX2, CYP2R1, GNRHR, ADAM30, SUPT3H, OR6A2, NUFIP1, KPLCE, KIF5A,
ZNF343, SYT5, PHEX, PRSS50, HTR7, SLC24A1, TAAR5, GH2, GRIN1, ACSL6, LAMB4, P2RX2, GPR45, PIGL, HOXA6, ABCF1, TAOK2, KCNIP2, RGS12, TRIM26, MTNAP1, ZFTRAF1, ALX3, PCDHA2, CNKSR2,
FKBPL, GNL3LP1, AVPR1A, GUCY1B2, EXOSC1, H2BC15, LHCGR, JAK3, PCDH11X, FSTL4, ARL15, MIP, TRIM45, IQSEC2, RORB, LOC157562, ESS2, RPL7A, DCLK2, C5AR2, GRIN2B, DDOST, TAS2R7, TRPV5, PPP4R4

Down-regulated or lower (300):
ABCD4, ABCG4, ACSM1, ACYP1, ADAMTSL2, ADD1, AGFG1, AGK, AKAP10, AKT1, AMELY, ANGEL2, ANKMY1, ANXA7, APAF1, APBB1, APPL1, ARMC6, ASIC1, ATAD3A, ATG10, B4GALT2, BCKDHB, BMP2K, BORCS8,
BRD3OS, BRF1, BUB1, C1orf159, C1orf174, C2orf72, CACTIN, CAMTA1, CCDC134, CCDC28B, CCDC30, CCDC85B, CCL24, CD40LG, CDADC1, CDC7, CDK2, CENPI, CENPO, CEP170B, CEP72, CHAF1A, CHMP2B, CIZ1, CLASP2,
CLCN5, CLDN11, CLTA, COTL1, CRTAP, CRYBB3, CRYGC, CSNK1G1, DAG1, DARS2, DAZAP1, DCAF15, DCAF17, DCAF4, DCTN2, DDO, DENND4B, DHX34, DKFZP434A062, DLC1, DMAC2, DNAJC16, DNAJC9, DNM1, DOHH,
DPYSL2, ECH1, EIF4G2, ENOX2, ENTPD2, ERCC8, EXTL3, FAM193B, FAM3A, FASTKD4, FCN2, FLJ11710, FLOT2, FNDC8, FNTA, FOXM1, FOXN2, FUS, FUT5, FZR1, G6PD, GAMT, GATB, GEMIN8, GFOD3P,
GIPR, GIT2, GNA12, GNB1, GPR135, GPR25, GRM3, GTSE1, GUCA1B, GVINP1, HERC3, HIVEP3, HJURP, HNF4A, HNRNPUL1, HOXB13, HRH3, HTR1D, HTR7P1, HUNK, HYAL2, ID2B, IGH, IGHG1, IGLV6-57,
IKBKB, IKZF2, IKZF4, ILKAP, INE1, IPO8, KDM4D, KIF24, KLF12, KLK15, KRT35, LFNG, LILRP2, LIMK1, LIN7B, LINC00837, LMAN2, LMF2, LOC100288594, LOC100506571, LOC100507424, LOC80054, LRRC20, MAFK, MAP4,
METTL5, MKRN3, MLEC, MPZL1, MRPL58, MSH4, MSL3, MTERF4, MTMR4, MTSS2, MVD, MVK, NAA80, NCAPH2, NENF, NFX1, NIN, NKX3-2, NMT2, NRF1, NUP205, NUP210, NUP54, OPA1, OR2H2,
P2RY4, PAK2, PAK4, PCBD1, PCBP3, PCDHB17P, PCMT1, PCNP, PDE6A, PDHA2, PDIA4, PEMT, PEX10, PGM3, PGP, PIGB, PITPNM3, PITX3, PKD2L1, PLCB2, PLK4, PLOD1, PMS2P2, PNMA2, POLR2H,
POLR3K, POM121, PON1, POU3F2, POU3F4, PPP2R5D, PRKAR2A, PRKN, PRKY, PRMT7, PRO2964, PRSS1, PRSS23, PSMB5, RAB11FIP5, RAB28, RAD51, RAF1, RHBDD3, RIN3, RINT1, RNF31, ROBO4, RPH3A, RPN1,
RPS2P45, RPS4Y1, RREB1, SCN8A, SEC14L4, SEC22A, SEPTIN11, SFI1, SGF29, SH3GL1, SIX5, SKP1, SLC19A4P, SLC25A23, SLC7A1, SLCO5A1, SMAD9, SMARCC2, SMG6, SMPD3, SNX4, SPATA6L, SPPL2B, SPTLC2, SRPK1,
SSTR1, STEAP1B, STX2, SZRD1, TAAR3P, TACC1, TADA3, TAFAZZIN, TAL1, TBC1D29P, TBX4, TFR2, TGFB1, THOC7, TIA1, TJP1, TLE6, TMED10, TMED9, TMSB10, TNFSF12, TNS2, TOP3A, TPM1, TPSD1,
TPST1, TRAIP, TTLL12, TUBA3C, TUBA3D, TUBA8, TWF1, TYMS, U2AF2, UBA2, UBAP2L, UBE4B, UNC119, VAMP5, VDAC3, WDR59, XRCC3, ZBP1, ZFP37, ZFP64, ZNF132, ZNF221, ZNF35, ZNF821, ZP2
